BRD-K71139459
Homo sapiens, Harmonizome dataset LINCS L1000 CMAP Chemical Perturbation Consensus Signatures

Set type: small molecule perturbation
Association: gene-small molecule associations by differential expression of gene following small molecule perturbation
Measurement: gene expression by L1000 assay

Increased expression (247):
RANBP3, MTG1, RASAL1, POLR2E, STOML1, LSR, DCTN1, HOOK1, ZBTB48, VARS1, ZNF444, CPTP, TMED3, HCK, LILRA3, CHAF1A, AARSD1, DNAJC11, INTS11, THOP1, PICK1, SLC6A12, PWWP3A, RECQL5, RPP38,
LILRB2, CHMP6, C1QTNF3, DOHH, RNPEPL1, MCM5, WNT4, SFMBT1, MEST, BIK, CCDC9, RANGAP1, CEP63, CACNA2D3, KIF5C, PPCDC, XRCC6, NADK, AURKAIP1, SGTA, TTLL12, ZHX2, OCRL, KRI1, SARS2,
NOC2L, SCARB1, FAAP100, GNAI2, TXNRD2, NOP56, SRRT, CSNK1G2, MBD3, ATAD3A, SNRPA, MARCHF8, PA2G4, ADGRE3, ARHGAP44, C1orf216, CAMTA1, PAIP2B, HACL2, KIAA0930, SLC38A10, FXYD7, DMTN, B4GALT2, CTRL,
DAPK3, TOP6BL, CDC34, NT5DC2, UPF2, BAIAP2, PNOC, SLC7A4, PANK2, PLA2G7, AMPD2, RNF126, ZNF668, COL5A2, OGFR, ZNF804A, LMTK1, TGM1, EEF2, MAP2K2, OSBPL10, TJAP1, ARMH3, LRRC47, LILRA1,
PEX14, TMEM151B, CELA3B, CTIF, PIAS4, SLC22A17, TSSC4, DKK3, LZTR1, NNAT, AP2M1, ENTREP2, PRKAR1B, FAM174C, DOLPP1, PNKP, DNAJB12, TMEM127, ATP2B2, ATP5F1D, FGFR4, MYO19, RAB3A, SRM, TMEM94,
ALOX12, CACTIN, MMP17, NETO2, FRAT1, NCAPH2, ARHGEF4, ARFGAP2, FXYD2, RABEP2, SLCO3A1, YJU2, CELA2A, HMG20B, PGAP4, IMPDH1, PRND, EGLN2, KCNJ4, CCDC134, SMG5, ARPC2, EPS15L1, TRMT61A, ZNF446,
PPP6R2, COLGALT1, TRAPPC14, GGA1, MFN2, SRSF6, ZMIZ2, POLRMT, FAAH, F11R, MYD88, ARFRP1, HSPBP1, MGAT1, APEH, TCEAL2, TNFSF9, CCNE1, FOXJ2, CNOT9, MVD, CLN6, IL1RN, TRPV6, MAN1B1,
PID1, PANK4, LIMK2, IKBKG, NCF1C, CIC, ADAP1, SLC12A9, BCS1L, POLM, ACTN4, NTRK3, NCDN, TELO2, MRM1, GPLD1, BCORL1, SLC31A2, SNX10, RNPS1, CAPN10, RHBDD3, PLXNB2, HGH1, CYP3A5,
SLC25A10, ERBB4, MCM7, SIL1, MORC2, XPNPEP1, GIT1, SND1, DNPEP, UBIAD1, PTCD1, FAM53B, B3GNT4, DEPDC5, MSRB1, TSPAN4, DDX41, SHTN1, FURIN, MSL1, ACR, SEMA3F, SAE1, ZNF146, SHISAL1,
KCTD17, CTNNBL1, MAPK11, FCN1, SCNN1D, SULT4A1, TCF15, SUPT5H, RNF31, FRAT2, MICAL2, ABCC10, RASSF7, CELSR3, PGAP2, SNRNP70, CYBC1, MIA3, VPREB3, TBCD, TCOF1, DUT

Decreased expression (189):
TSPAN3, NTRK2, ZKSCAN8, IFNGR1, COLGALT2, SCARB2, PSMD10, CSN3, SAP30, SCIN, MSTN, FCGBP, CAPN7, LAPTM5, PAM, WDR48, HGF, CCND2, DIS3, ALOX5AP, OGT, CDKL3, SNX19, HAMP, CDC50A,
APAF1, PLPP3, ITGAV, CD34, ARL1, RBBP7, GASK1B, VSIG4, HIPK3, TMLHE, BAALC, ACYP2, LYPLA1, PTPRC, LAMTOR3, CLDND1, ME1, DNAJC10, NAPG, CP, NME7, BDH2, PSD3, SLC9A7, PAQR3,
UBE2K, RUNX2, TREM2, CSN2, CCDC30, SMG1, CASP6, HLA-DRB6, FGF1, MS4A4A, TCEAL1, HLA-DMB, FYN, APOC1, CREBZF, GPATCH2L, NEK1, PSMB1, TCIM, GCLM, ATP7A, MARCHF1, HLA-DMA, RNASE6, IGFBP7,
GEM, MYCBP, MAD2L1, PSMD14, SLC39A9, ITGA2, SLC2A5, LMBRD1, STK17A, SIGLEC8, SPTSSA, CYBB, SLCO2B1, TRIM23, POLR2B, MSR1, CD69, MOB4, IL33, CLIC2, DDR2, PDCD2, RAB28, SAMSN1, CDH11,
HHEX, GFAP, HERC2P3, TAF9, NUDT21, ICAM4, UBFD1, TGFBR1, PMP2, TNFSF15, MRPL9, CDKN2AIP, RIDA, SCAMP1, RPRD1A, AUH, RHOBTB3, SENP7, LRP5L, GSTCD, PPA2, TRMT11, SLC35A3, TPD52L1, EPCIP,
CEP295, MEP1B, RPS25, CYBA, CD59, CYP2R1, RBBP4, ENDOD1, TWSG1, TEAD1, DPM1, TMOD1, CDR1, KLF9, DCHS2, TBC1D22B, RGS17, CYTL1, CD53, MYLIP, GALNT7, LMAN1, PSMA1, JAKMIP2, B3GALNT1,
TMEM231, MGP, ARSJ, MAF, LSM3, UTP11, ATG16L1, SLN, TCTN3, PSMD12, CD47, TMEM106B, HEMK2, DAZAP2, CNR1, REV3L, YAF2, DCTN4, PDK1, EML4, HLA-DPA1, ANKRA2, RCAN1, HSBP1, TMEM43,
ARMCX3, TMEM126B, INTS12, SLC30A5, HPGDS, TMEM14B, RPL23AP32, COA1, MPC2, TMEM70, SCRG1, AGR2, MPC1, SULT1A2
